Organism: Rattus norvegicus
Source: Enrichr library DrugMatrix
Set type: genes differentially expressed in rat or human cells and tissues after a compound
Resource: https://ntp.niehs.nih.gov/drugmatrix/

Up-regulated or higher (287):
Cox14, Tsku, Vdr, Pkd2, Dapk1, Hnrnpk, Vps29, Tnfrsf11b, Slpi, Gorasp1, Ivd, Trnt1, C8b, Hmga2, Xirp1, Pah, Sqor, Spon2, Bacc1, Sult2a1, Baat, Spcs3, Rpl18, Shfl, Zp3,
Cib2, Mpc1, Depp1, Anapc2, Papss1, Fh, Ugp2, Dusp2, Cycs, Mtrf1l, Ube2b, Cdkn1a, Adra1b, Serf2, Serpini2, Rai14, Cyp7a1, Mrps5, Pgap6, Slc14a2, Ptgis, Mrpl15, Hprt1, Nme2, Chrna1,
Ibsp, Lage3, Mapk14, Psmc1, Apoa1, Atp5mc3, Serp1, Ndufb11, Alb, Ghdc, LOC120101643, Fem1b, C9h2orf69, Nradd, Eef1b2, Pkn3, RGD1309362, Tusc3, Clpx, Rps8, Rps19, Rps20, Ca3, Tln2, Ppie,
B3gnt7, Stag1, Nqo1, Timm23, Acaa1b, Atp5f1a, Adora3, Vps33b, Qprt, Mtch2, Vipr1, Sars1, Mat2b, Spp2, Rbis, Inhbe, Vps51, Cyp2c22, Myd88, Mtus1, S100b, Psma6, Rbm25l1, Ap2b1, Sod1,
Tmed10, Zfp354a, Nupr1, Banf1, Pola2, Pon1, Gsta3, Tmed2, Fabp7, Pld2, Tsc22d3, Syt11, Psmd11, Sult1e1, Ppp4r3a, Popdc2, Ehhadh, Usp2, Akr7a3, Ppm1f, Afg3l2, Pip5k1c, Dnajc12, Glod5, Hp,
Cyp2c6, Dhrs1, Stx1b, Gnmt, Cyp17a1, Mrfap1, Gsta2, Nptxr, Peli1, Pabir1, Glyatl2, Tnf, Lypla2, Itih3, Kmt2b, Ap2m1, Mgat3, Gars1, Scn4a, C4bpb, Gzma, Hspb3, Fech, Thada, Slc6a13,
Pck1, Slc38a2, Gc, Smad5, Tmed9, As3mt, Psmb10, Psmb3, Arhgap8, Atp5pb, Nr0b2, Acox2, Nlgn2, HSD3B, Ssr2, Bckdhb, Ccng1, Rpl23, Ces1c, Perp, Pacc1, Nnt, Kti12, Adss2, Muc17,
Acadl, Sdf2l1, Alpk3, Asxl1, Fmo1, Slc4a1, Akap4, Kcna2, RGD1565157, Sec11c, Prodh2, Emc3, Retsat, Acaa2, Mrps12, Ebf1, Atp6v1a, Cpn1, Pcna, Ccr5, Cyp1a1, Ncl-ps1, Fth1, Chst10, Cyp2c11,
Mbl1, G6pc1, Cdc45, Tcp1, Tent2, Tmem256, Cth, LOC302085, Papolb, Urah, Echdc1, Rnf139, Vnn1, Tacr1, Ddx24, Ppa1, Foxn3, Asic3, Capn9, SULT1C1, Gldc, Srek1ip1, Scp2, Usp18, Avpr1a,
Cisd1, Ephx2, Exosc4, Decr1, P2rx2, Tmem147, Prpsap2, Uqcrc2, Tpt1, Creb1, Rps3a, Ubqln1, Tmed7, Txn1, Katnbl1, Med1, Gstt3, Hrg, Itpa, Sec11a, Plau, Cyb5a, Herpud1, Ptpn7, Rrp7a,
Aadac, Rpl39, Gatad2b, Pgam1, Mtarc2, Capn15, Rb1, Agxt2, Faap24, Dab2ip, Cpb2, Gclm, Foxa3, Igfbp2, Leng9, Mmp2, Slc10a1, Tat, Echs1, Osbpl9, Kdelr2, Septin5, Prps1, Copb2, Arg1,
Abtb2, Immt, Slc7a12, Slk, Adamts1, Mrpl18, Psat1, Oas1k, Mbd3, Sumo3, Sccpdh, RGD1561181

Down-regulated or lower (313):
Abca8a, Abcc2, Abcc6, Abhd14b, Abhd2, Abi1, Acadm, Acads, Acsl1, Acss2, Adh1c, Adi1, Adtrp, Agt, Ahcy, Akr1a1, Akr1c14, Akr1d1, Alas2, Aldh3a2, Amacr, Ammecr1l, Ang, Ankrd13c, Aox1,
Apcs, Apoa2, Apoa5, Apoc1, Arap1, Arf5, Asgr2, Aspg, Atp5f1d, Atp5mc1, Atp5mc2, Atp6v0b, Azgp1, Bach1, Bcap31, Bsg, C1qa, C1qb, C2, C3, C4bpa, C5l1, C9, Ca5a, Calm2,
Carhsp1, Cavin3, Cbs, Ccl6, Cd63, Cd74, Cd8b, Cdc50a, Cdh17, Cdip1, Cdo1, Cdv3l1, Cebpa, CES5, Cfi, Chka, Churc1, Cideb, Cldn3, Clu, Cmbl, Col18a1, Comt, Cops9, Cox5a,
Cp, Cpq, Cpt1a, Creg1, Csad, Csrp1, Cstb, Ctsc, Cul3, Cxcl12, Cxxc5, Cyp1a2, Cyp2a2, Cyp2e1, Cyp3a18, Cyp3a23-3a1, Cyp4f6, Dcxr, Dgat2, Dhtkd1, Dio1, Dnase1l3, Ece1, Eci3, Eef2,
Egfr, Eif4a1, Enpep, Enpp1, Ephx1, Erlin1, Esd, Ethe1, F5, Fabp1, Fads2, Fah, Fam120a, Fasn, Fcna, Fgb, Foxa2, Ftcd, Furin, G0s2, Gabarap, Gamt, Gbe1, Gcgr, Gck,
Gckr, Gda, Gjb1, Gjd2, Gls2, Glul, Gne, Gpat4, Grhpr, Grpel1, Gstm1, Hacl1, Hadh, Hand1, Hao2, Helz2, Hexa, Hhex, Hnrnpm, Hpn, Hsd17b2, Hsd17b6, Hsd3b7, Hspa5, Hspe1,
Id2, Id3, Idi1, Insig2, Insyn1, Ip6k1, Irf2bpl, Isca1, Isca2, Itih4, Khk, Kmo, Lcat, Ldha, Ldhal1, Lipc, Litaf, LOC100910973, LOC120102456, Lrp1, Ltap1, Manf, Map2k5, Marchf6, Masp2,
Mgat4b, Mgst1, Micos10, Mif, Mpdu1, Mpnd, Mpp1, Mpst, Msmo1, Msrb1, Mst1, Mtarc1, Myh9, Napa, Ncln, Ndufa3, Ndufa5, Ndufb8, Nedd4l, Nfe2l2, Nherf1, Nop9, Nrep, Nt5e, Oaf,
Orm1, Osgin1, Otc, Papss2, Pdia3, Pebp1, Pecr, Pfkfb1, Pgk1, Pgrmc2, Pigl, Pigr, Plbd2, Plg, Pop5, Ppdpf, Ppif, Ppp1r3c, Prdx1, Prdx2, Proc, Prph, Psma4, Psmb4, Psmb7,
Psmc2, Pts, Pttg1ip, Pxmp2, Pxmp4, R3hdm2, Rarres2, Rbp1, Rdh7, Reep6, Rida, Rnase4, Rnf19a, Rpl10, Rpl10a, Rpl12, Rpl6, Rps11, Rps15, Rps17, RT1-Da, RT1-DMb, Sar1b, Sc5d, Sdc2,
Sds, Secisbp2l, Selenow, Serpina10, Serpina3m, Serpina3n, Serping1, Sigmar1, Slc22a1, Slc22a18, Slc22a7, Slc25a10, Slc25a30, Slc27a2, Slc37a4, Slc38a3, Slc46a1, Slco2b1, Snw1, Sod2, Son, Sparc, Sparcl1, Srd5a1, Srrm2,
Srsf5, Ssx2ip, Stac3, Stard10, Stmn1, Stmp1, Swi5, Sypl1, Tagln2, Tars1, Tbca, Tgoln2, Timm10, Tln1, Tmbim6, Tmcc2, Tmem14c, Tsc22d1, Tst, Tyrobp, Ubl3, Ugdh, UGT1A6, Use1, Usp38,
Vamp4, Vegfa, Vkorc1, Vtn, Wbp1l, Wbp2, Xylb, Ybx3, Ywhah, Zc3h15-ps3, Zfp110, Zfp36l1, Zfp598

Set: Chlorambucil-4.5 mg/kg in Corn Oil-Rat-Liver-1d
